GSE115395 2 V 3 ENZALUTAMIDE HUMAN
Homo sapiens, Enrichr library RummaGEO DrugPerturbations 2025

Study: GSE115395
Set type: genes differentially expressed after treatment with a drug or compound
Resource: https://rummageo.com/

Up-regulated or higher (533):
RPL15 ATP6AP2 NACA KCNMA1 CNGB3 YEATS4 RMP24 HAX1 PCID2 PSMG2 ZNF410 POP5 RPL11 NDUFA11 MRPL58 PET100 COX14 CMC2 OIP5 CNIH1 COX17 ARSG MCOLN2 ATP5MK ALG5
TBXAS1 PEX2 SLC19A2 ELOVL7 TMPRSS2 MYL12B ATP5MF AZGP1 H2AC25 AKAP5 KCNK12 BTN3A1 FAM219B FXYD3 RPS4Y1 MPC2 APIP UBE2W CKS1B NLRP2B ADPRM RNF7 RPS3 TOMM6 ZFAND2A
DHRS7 MRPL17 RBP7 ATP5ME KRABD4 TPD52L1 NDUFA1 RPL26 TAF9 OVGP1 SRPRB SLIRP CKLF SMDT1 PRDX4 PTS GSTM3 TOMM5 MRPS15 CD1D PTRH2 MADCAM1 ALG2 RIDA RNF149
COX5B ST6GALNAC1 PYURF ZNF26 FAM216A HSD17B7 FUNDC2 NDUFB6 EIF1AX TFPI HECW2 UQCC5 CYB5A NAA80 LSM2 ADPGK CSAG1 AK2 PPA2 RPL36 ATP5MC1 MMP7 SKP1 NKX3-1 RER1
DYNLL1 DUSP28 COMMD1 ETFA PMAIP1 CD47 TMEM183A MIEN1 TAF11 TP53RK RPL10A SELENOP TMEM258 CROT DPM1 CCNE2 ANKRA2 NDUFV2 RPS12 ASMT PFDN4 ATG5 TATDN1 CCL24 MRPL14
CENPN RPS24 RXYLT1 TBPL1 MRPL15 ZFYVE21 ZNF239 MRPL46 RPS21 CXCR2 TSTD1 DEGS1 KBTBD8 ZBTB16 RPL23 MRPL1 CHCHD2 UBB OR5B12 RAB4A TMEM14C NUDT2 RPL36A HTR1D TRPM8
C1GALT1C1 HEBP2 SLC22A14 HSBP1 SKIC8 ATP5MG SNRPF ADH5 CLN5 CRYZ ALPK3 ATP6V0E1 NDUFA12 DMAC1 RPS18 TXNDC15 GEMIN6 CNIH4 UQCR11 RPS14 RPL14 NMRK1 GMNN EDEM2 ILKAP
SNAPIN TM2D2 COA4 RPS10 RPL34 RPS11 NEDD8 GOLGA7 C1QBP TXN2 PSMA5 FAM90A11 SEC11C TSC22D1 COA1 NDUFAF2 CHRNA2 LPAR3 ATP5MJ EPHA5 TMEM223 PHYH GSTCD CYP2E1 NDUFS4
CENPX RPS27A SMIM26 PLGRKT CCDC167 PXMP4 ATP5F1C TMSB10 RPL18A MMP1 IMMP2L PSPH UXT NDUFB9 METTL6 CDK5R2 IFT20 AIG1 PSMA2 GTF3A NDUFC1 UQCRH BEX2 POLR2H TMEM191B
EMC4 ATP6V0B PDCD6 B9D1 ATL2 SMPDL3A SFT2D1 RPS29 PRDX3 RPL32 COMMD6 GPX8 GLYATL1 H4C15 LSM7 STARD3NL OTULINL LTAP1 RIPOR2 BEX5 RPL27A NDUFAB1 NDUFS5 TIMM10 EXTL2
CDCA7 POLG2 CIAO2A SARAF SNRPD2 ARG2 TSPO2 ZNF735 ATPSCKMT PVALEF BOLA3 FGF10 DBI MARCHF10 ZCCHC17 TSEN15 RPP40 GSTO1 RPL31 NMD3 RAB32 MOCS2 SSR3 RPL37 RPL19
ZDHHC6 IAH1 RPS16 CCDC90B RPL17-C18orf32 H2AC6 MRPL16 UBL5 ZNF433 B2M COX16 PPIH MRPS23 RPL35 CSGALNACT1 RFK CHCHD1 PRAC1 IFI27L1 PLPP5 SHLD2 PIGY SEC22A PLPPR3 ATP6V1G1
ATP5IF1 ATP5F1E RSL24D1 RPS27 RBBP7 KIAA1586 DPY30 TEX30 RPS6 FYRD1 PLPP1 NSMCE4A FABP2 MGST3 ZNF90 RPL37A IMMP1L HILPDA MRPL48 LAMTOR5 NUP37 CGRRF1 C18orf32 STARD5 THYN1
PPIA SLC66A3 ELOVL5 DNAAF2 UAP1 TSLIG1 BOD1 STK31 TRIM7 RPS8 TIFA RPL13A BBS4 TMSB15C VMP1 DNAJC19 KLKB1 NTAQ1 VAMP8 PACC1 FBXL5 TBL2 GRIN3A SNTB1 RPSA2
FGF18 ZNF700 DRAM2 RPS7 TMEM42 VIPR1 PM20D2 RPL7A POLR1D ORMDL2 ZNF595 PTGFR H2AZ1 SLC25A14 MICOS13 RPL41 LSM1 TPT1 ASAH1 MCCC2 ARL16 ATP5MC3 ISCA2 SLC45A3 OSBPL8
NME1 TMEM14B KANSL2 MALSU1 ATP5PF SNX3 MED31 RDH11 CLDND2 SCGB1D1 PLA1A UQCC2 PDE6D BLOC1S1 LYPLAL1 RWDD1 ALDH1A3 PRADC1 EEF1B2 PIGH RPS20 NDUFA2 RPS25 MTHFD2 PPIL1
RASSF3 RWDD3 COX18 NDUFB1 CWC15 TRIT1 CLDN8 MRPL57 UQCRQ RPS17 RPL22L1 HSPE1 MKRN3 COX6C NRL SDHD TMEM128 CMC1 IFT57 OST4 RPL21 CAMLG POTEH GCNT1 HERPUD1
PTPN2 KCNN2 MRS2 RPS5 SND1 RPL26L1 FAM174B NAA20 EIF4A2 COPS9 ENTPD6 ENDOD1 RPL38 ORC6 SEC11A RPS26 RPS27L IFNGR1 RPL5 TIMM9 NTPCR C2orf76 DNAJB9 PSME2 OSER1
COX7A2L NTNG2 PEX10 PNO1 RPS23 TOMM22 TM2D1 ABRACL GYG1 HINT1 VPS29 TIMM8B RPL9 APOA1 MRPL32 ATP5PD GAGE13 ZNHIT1 DDTL POLR2G CACNA1A BPHL JTB ARHGEF26 RPL27
CENPQ MRPL51 POLR1H NDUFS3 HIKESHI KLK4 TMEM87A ZNF722 TMEM141 GINS2 TMA7 CD79B SUCLG1 MBOAT2 RMDN2 SEC61B C19orf81 PRAP1 MEST ORC5 ATP6V1B1 SLC1A7 AADAT RPL35A MAT2B
HPGD ZNF32 BUD31 RETREG1 RPS13 UBE2T KLK2 CCNB1IP1 PTPRQ TAS2R4 RBX1 COX7C EBPL PFDN5 ADI1 NPM2 FSTL1 PRELID3B ROMO1 CRBN C1orf116 MDH1 GLYATL2 RFC4 ZNF655
EXOG ATP5PB ATRAID STEAP1 ECI2 ABHD3 MPC1 SRP14

Down-regulated or lower (1189):
CLOCK ARID4A AMOTL1 PCYT1A SEC24B DDX24 ZHX3 MYZAP KAT6B VPS53 ABCC1 TRIO KIF1B TSLIG3B PTK2B BMS1 WASF2 ATP6V0A1 TANC2 LEO1 CCND1 TRIM32 IRGQ PCM1 YTHDF3
HOXC12 NEDD9 TBL1X FYCO1 OSBPL1A SH3BP5 TOP2B SF1 ZNF286A PLA2G2A PCDHB5 ARHGEF40 TRAF3IP2 MECP2 SIPA1L1 SLC16A2 FAM53B PRPF8 LMTK2 DHX38 ATP11A GPRIN2 ALAD ATP1B1 PAPOLA
RRP12 CCDC87 TMEM8B ECD CTNNA1 DNAJC13 KDM5C RABGAP1 CTNNBL1 FNDC3B SMARCA4 ENAH DYRK3 CHD6 MLLT3 ZNF318 TPM4 RNLS PCDHGA2 PEG10 SP8 PPP1R3D GRB10 NIPBL MPG
COBLL1 PROC RSF1 KPNB1 SNX27 GLI3 ZNF740 SENP6 RAB11FIP1 ARHGEF12 CFAP263 ZNF407 IYD CTTN SLK DIRAS1 KHNYN MAML3 IRF6 TNKS2 C1orf115 GPBP1L1 INO80 PHF2 AFF1
MDC1 INPP5J RNF20 WWP2 PLA2G4D NCOA6 RCC2 PHACTR2 NOP9 NCOA2 FNIP1 PRR11 THRB ARHGEF37 PHF12 GID4 AP1G1 STOX2 FUBP1 DUSP16 SLX4IP SH2B3 HNRNPA1L2 BTBD9 MYT1
PALM2AKAP2 ZNFX1 BAZ2A ZNF860 TEP1 BCL10 FNBP1L MATR3 DPF3 HEXIM1 ARID2 EMSY COX8C URB2 KIF14 CTTNBP2NL PCDH11Y ZFYVE9 SACK1F HIRIP3 ABR NEURL1B NACC2 CPSF6 DDI2
ARID1B PGPEP1 ZNF609 TRIM56 MARVELD2 SIK2 NEMF CBX1 MECOM TMCC1 SLITRK3 THRAP3 KMT2E ZBTB33 PSMD11 AHR DYRK1A PIAS3 GATAD2B ARIH1 DYNLL2 DDX6 PDPK1 AATF PAFAH1B1
SHROOM3 ETV6 TNFRSF19 GRK3 WDR33 SRCAP EHMT2 WNT5A BHLHE40 CLASP1 FUBP3 SEC14L1 RELCH ABCG2 SEPTIN3 GABPB2 QSER1 ATG2B ANKRD28 DROSHA BCLAF1 MVB12B ERBIN KIF1A RNF111
DDC THSD1 PRKCSH BAG6 LRCH3 RNF24 KHDRBS1 FKBP15 ABL2 DCAF1 KDM6A SOCS4 FBXL18 PKM KIF3B ARMCX5-GPRASP2 GDAP1 ABL1 ZMYND8 FAM13A ACSL4 ABCA12 RUSC2 CPEB4 CAMK1D
SAFB DNMT1 EGLN1 CSNK1D PRRC2C PICALM RANBP9 FLII KDM2A PDZRN3 GPR161 DUSP19 EIF4G1 DIP2C ANKS1A DAB2IP TRAK1 PTGES2 NXF2B PRKD1 CCDC149 ZC3H7B TBC1D9 GRB2 NRIP3
FRMPD1 CNOT12 EVC ARHGAP1 CUX1 DENND11 NUFIP2 FAM131B ZNF221 NCOR1 MARCKS GTF2F1 KAT6A DAND5 PPP2R5E CGNL1 ABLIM1 SYT7 SHTN1 MYH9 ANTXR1 GYG2 C2CD3 AGFG1 DENND5A
SH3D19 CHAMP1 TOX4 NWD1 TXNIP PANK2 DHX9 MAVS NLRP9 FNIP2 FMR1 SMG6 ARHGAP32 MYO1D PRDM2 FOXJ2 PTGFRN USP2 SPAG9 RPE65 ATRX CYB561D1 FTSJ3 EFHD1 YTHDC2
UBL3 KDM5B HMGN5 ST3GAL1 NUMA1 FOXK1 MCM3AP EPB41L2 ZYX MSI2 ZNF81 SUPT6H NCAPD2 COPG2 RAB11FIP4 SNRK RBM47 ZNF281 CRACD CNOT2 MTMR3 DDX46 SF3A1 XPO6 GASK1B
PLEKHA2 ABCF1 SLC22A23 DIXDC1 CKAP5 NETO1 SMARCC2 INO80D PGRMC2 SMG7 PRKN SUPT16H COPA PABIR2 LARP1 ATL3 IREB2 TECPR2 SART3 TCAF1 ZBTB7B MORC3 TNFSF15 MEX3A HNRNPM
KDM3B SART1 PSD4 ZNF652 AMBRA1 MAP4 CYFIP2 CHD8 PMS2 STAU1 TBC1D16 ZBTB34 DLG5 CAMK2N1 CDK5R1 SUPT5H KIF11 FAM53C SLC22A10 GPATCH8 TBC1D4 GRHL2 EFCAB14 RGMB UBE3B
KIAA1217 CHKA OTUD5 HLCS EIF4G3 EYA3 HNRNPU GSK3B ARHGEF2 SHC1 FUT8 PLXDC2 XPNPEP1 DIPK2B HNRNPA2B1 NRIP1 KIF21A ZNF766 NCOA3 ASH1L GALNT10 AEBP2 ATP9A VAV3 ZNF66
MARK2 ZC3H4 CBX5 TMOD3 ATP11C PATZ1 BRPF3 RNF145 SETDB1 DDB1 CORO1A ZNF518B PCDHGB5 SLC12A6 MED14 SLC6A4 KIF2C ATRN GTF3C4 ITPKB ARHGAP5 GAPVD1 ANKRD42 LATS1 UBE2R2
ADARB1 MAP3K5 PRKCA BAZ1B ATP2B1 BCOR ELOF1 EIF5B FAM120B CMIP ZC3H13 GNL2 BIRC7 NSD1 R3HDM1 WAPL KPNA6 CENPE NUTM2D NOTCH2 KAT7 CLINT1 EHMT1 CABLES2 VDR
ZIM3 ZFP91 NAPEPLD TFG ACTN1 PRPF40A METAP1 FNBP1 BROX AKAP13 ASAP2 KCTD17 CNOT1 GPAT4 KIAA1671 AFF4 ZCCHC24 HNRNPH2 KANSL1 MICAL3 HNRNPUL1 TP53INP2 LAMB3 FLNA KIAA0513
ZBTB43 CCNF ADGRG6 HOXC13 ITPR1 SF3B3 PLCB4 NUAK1 KBTBD11 RNF10 TUG1 FAM117B KREMEN1 ILRUN RNF4 HNRNPA1L3 SAMD4B OAS3 UBTF QRICH1 MYOF ZNF791 SHANK2 BRD4 MAB21L1
VPS39 SOS2 PPME1 MCL1 PPP1R3B TUT4 MEX3B LMNB1 UBE2O RB1CC1 ITCH PDHX NFIA VCL ZNF664 CASTOR2 PRRT1B RELL1 FIZ1 CAND1 NREP OSGIN2 TNPO3 UTP20 WDFY1
MEF2A PAN3 IGF2R CLSTN1 CCNY CERK TMEM65 BPTF RAD54L2 SNRNP200 TNRC6A IFT54 IQCE TRIM26 NPTXR ABCA1 CD24 ELF3 SMC1A TMTC4 MANEA PSMD5 MYO5B FBXO32 NRDC
ACTN4 MYO1E TLE1 RIMOC1 ACLY MTCL2 NEK1 MLXIP TMEM135 CCDC91 MAPT MAGED4 AREG DSPP MBD4 SALL2 PRRC2B CEP170 BCL9 SH3RF1 CDKN1B TBX3 ZBTB4 SEPTIN6 NR3C2
PIK3R3 TIMP2 MFNG EIF4ENIF1 UPF1 BAG3 POLR1A ZNF8 DLG1 UBQLN1 GIT2 CDK9 BRD1 EML4 GPR63 AP3D1 CSRNP2 RTF1 ARSD FAM222B MAML1 COG8 DOP1B SNTB2 SLFN5
KIF4A NDRG1 TC2N SLCO5A1 SHC3 EIF3B TENT4A ARRDC4 ACOD1 TEAD1 PTTG1 BOD1L1 LIFR ARHGEF11 DNAJC5 DENND2B PDZD8 RPS6KB1 POTEC ATXN1L STON1 COBL AKAP6 ZBTB18 KIF3C
NDST1 CSTF3 MLH3 INSR ASCC3 PLEKHA8 APOL2 CDC42BPB MSL2 WNK1 MARCHF8 FHIP1A IL32 MYH14 SEC31A CAPRIN1 CDCA2 YY1AP1 ZNF395 SORT1 MSN TOM1L2 TCF20 KDM4A NFYA
NFE2L1 CERT1 MOB3A TNKS DCTN1 DTNA CRTAC1 WWC3 NAV1 NAP1L2 MS4A7 PTPRG ANK3 CCDC6 SCAPER PMEL BCL9L SPAG5 ZNF618 JADE3 FOXM1 NAT10 NFATC3 CNOT6 CUL3
HNRNPUL2 TNRC6C HNRNPR PCDH11X PKP4 VIRMA KLF13 GSE1 C13orf46 ZBED3 GNL3L ACSL1 RREB1 RAI14 MPHOSPH10 IQGAP1 PPP3CA RC3H1 SYNCRIP INKA2 SEC24D GTSE1 MAP4K4 EXOC3 RDH10
PARP1 HECTD1 SIRT1 PPIAP60 PSMD1 UBR2 MORN3 PRKAR1A CASC3 WIPF2 NCOA5 MINDY1 LPIN1 AQR CCNK LAS1L SLC12A2 RCOR1 PARP4 MAP3K9 SPG11 EPB41 SEC16A KDM3A HUWE1
LARP4B UBQLN2 RRBP1 LRCH1 ILF3 CABIN1 TMEM229B NPEPPS SLTM MAST4 CDK13 ANKRD13A EPC2 AGO4 IPO8 DHX8 UPF2 MAN1A1 DNMT3A LIN9 ASAP3 ATP6V1E2 SSBP2 MED13 ZNF770
NAALADL2 AMOT RNF168 NUP214 SCNN1A MMAB XPO5 UBP1 S1PR2 CTR9 SEC24C AMOTL2 ZMYM4 TNPO2 MIA3 MYH10 MAPK1IP1L ZC3H18 DHX57 WDR26 TRIP12 POLR3A FZR1 KLF9 UBAP2L
ZBTB11 DAAM1 RAB5A JARID2 GOLGA3 KALRN LHFPL2 TNIK LSM11 ZNF827 MYO6 PLEKHA6 RPAP1 CDK5RAP2 AFAP1 POLR2A WBP11 RBM23 GNL1 DOCK4 GRIK1 ANKFY1 MBNL2 RNF43 GTF3C1
TOP1 SORL1 SORBS1 SURF6 ARHGEF7 HAPSTR1 COLEC12 ATP2A2 XPC TP53INP1 MYEF2 TET2 SAP130 SMAP1 ZNF490 FOSL2 BRD2 UBAP2 DCAF7 ZNF687 RBM12 ROCK2 PKN2 ZNF592 NUDT3
EPB41L1 TULP3 LRRN1 GLG1 PIGU ANKRD50 EXTL3 ABHD17B USP54 NF2 ISLR PHKA1 ZNF875 JMJD1C RBFOX2 SLC4A1AP SOX9 CLTC PALS1 ZC3H6 MYO18A ZBTB21 TFDP2 RFX3 FAM120C
ZNF157 GZF1 CSDE1 RFFL RIN2 SOX4 SLMAP PABPC4 ZFYVE26 SF3B2 POU2F1 TASOR2 SYNM FOXJ3 PLEKHD1 PRPF38B PTPN13 SSBP3 DNMBP HDLBP UBE4A FER ZNF608 PPP1R9B SEMA6A
CLCA2 RLIM ZSCAN2 PI4KA STXBP5 CYLD CDK8 AUTS2 CTCF CEMIP2 GOLPH3L ASB1 TRPS1 PAG1 ACVR1B TNFRSF21 ADD2 PAIP2B ZNF426 DSTYK HMGB3 IGSF3 SH3PXD2B TLE3 POM121
CRISPLD2 FARP2 HIP1 SGPL1 SAMD15 USP7 SEC24A BMF DYRK2 AREL1 MPHOSPH8 ZSWIM6 CASP2 SESN3 ARHGAP35 ANKRD16 FBXW4 SECISBP2L TULP4 ZFP62 INCENP HIF1A ASXL1 STIM1 MEX3C
MYO10 MFSD6 AGO1 ATOSA HIPK1 PLCH1 CENPF CAVIN1 NFKB1 IFT81 ZNF629 CHD3 CAMSAP1 SULT4A1 PHLPP1 ATF7IP MAP3K20 PLAGL2 CLIP1 FAM234B RASSF3 TJP2 SMARCC1 GCC1 COPG1
TLN1 UBA1 ICE1 KMT5B UBE4B AMELY PATL1 SETBP1 ZFHX4 SMCR8 COL11A1 USP47 UBE2H TXLNA NFIX TANC1 TAPT1 XPO4 THNSL2 BICRAL MTUS1 OR5AS1 ETV3 CEP250 RBM15
ECPAS PELI2 ZNF736 FAM168B PHACTR4 MAP1B STRN PRRC2A TRIP11 IRF2BP2 RAP2B STK10 TNRC6B IFNL1 TP53 TACC2 FAM120A ADAR ASXL2 ACTRT3 UBXN7 NAA30 RCAN3 ANP32E LONP2
MAP4K5 FHIP2A YAP1 UBR3 OXSR1 SRSF1 KIF13A SCMH1 GTF2I WASF3 CDK17 CHD4 REST AP2B1 FZD7 RNFT2 DNAJC6 DNAJB4 PRR14L GNAI2 ZFTA KDM5A RTL10 USP32 ADNP
AFG2A TAF15 TOR1AIP2 ENC1 SNX30 LIMA1 PPP1R10 BAHD1 ZKSCAN2 ANKRD17 ZNF646 PHF14 DENND1C ESS2 NR1D2 YLPM1 BLOC1S3 SRGAP2 RAB19 SPRED2 UTP3 RBSN ARHGEF9 NRG3 MEF2D
INTS8 ITSN2 RGPD1 SIN3A PDCD6IP GOSR1 DPYSL2 GBE1 SAMD8 ARMC7 SPTAN1 PBRM1 BCL2L11 ARMH3 SUFU TRIM44 DIDO1 PPP6R3 GOLGA2 CTNND1 FBXW2 IWS1 SMAD7 HNRNPA1 ZCCHC14
CSMD1 DDAH1 FAM168A ZNF462 PGM2L1 GNB1 MN1 OTUD7B MTMR4 DVL3 APOOL PCGF2 WDR31 EIF3A BCORL1 DCAF10 CRTC3 SPRING1 DHX29 SPTLC3 YEATS2 HNRNPA3 NHLRC1 GIGYF2 KIF3A
DNM3 VAV2 AGPS SLC9A7 NBR1 ACTR8 SLITRK6 DOCK1 OGFRL1 DCPS ARID1A CCNI DOCK9 NRDE2 TBC1D5 PCBP2 RAD23B STK35 ERC1 LRRC31 CNNM2 DENND1B ITPRID2 STRN3 HIVEP2
CEACAM1 PELI1 MYLK ARHGAP42 ANKS1B H1-0 MORC2 PDCD11 CBX6 UBR1 POMK RPRD2 LGALS8 ANKRD52 NCOA7 ZNHIT6 PPP4R2 DYNC1H1 NR2F2 ZNF621 FOXA1 CEP162 RMND5A KITLG FOXO3
OSBP PBX1 SCFD2 OPRK1 MAPRE2 PTPN11 SUGP1 FOXO4 SUSD6 HNRNPCL4 LRRFIP1 MPRIP ADAM10 GCC2 ZNF638 PI4K2A PUM1 ZFP36L1 GRHL1 TET3 AMER1 INPP4A KIF5B CACUL1 PROSER1
NFIB ARHGEF5 LASP1 MYRIP GCN1 ITSN1 APPL2 PCP4 CDK12 CELSR2 CELF1 OCLN PPP2R3A CNKSR3
